Gene set: CASP3
Species: Homo sapiens
Database: Harmonizome dataset LINCS L1000 CMAP CRISPR Knockout Consensus Signatures
Description: caspase 3, apoptosis-related cysteine peptidase. This gene encodes a protein which is a member of the cysteine-aspartic acid protease (caspase) family. Sequential activation of caspases plays a central role in the execution-phase of cell apoptosis. Caspases exist as inactive proenzymes which undergo proteolytic processing at conserved aspartic residues to produce two subunits, large and small, that dimerize to form the active enzyme. This protein cleaves and activates caspases 6, 7 and 9, and the protein itself is processed by caspases 8, 9 and 10. It is the predominant caspase involved in the cleavage of amyloid-beta 4A precursor protein, which is associated with neuronal death in Alzheimer's disease. Alternative splicing of this gene results in two transcript variants that encode the same protein. [provided by RefSeq, Jul 2008] (NCBI Entrez Gene Database, 836)
Link: https://ncbi.nlm.nih.gov/gene/836
Set type: gene perturbation
Association: gene-gene associations by differential expression of gene A following perturbation of gene B
Measurement: gene expression by L1000 assay

Increased expression (249):
PLK1, MAP7, MCOLN1, KIF20A, BIRC5, CXCL14, JCHAIN, PIN1, PSRC1, TPM2, PLN, CXCL12, ESD, RNASE6, RBM3, RFNG, SKIC8, NME4, SNRPA, CRIP2, CEACAM5, TADA2A, RGS10, CPS1, PBX1,
THBS1, CRIP1, UQCRC2, AK4, DCXR, FASN, ACAT2, IGF1, DPYSL3, HNRNPA3, CA2, PRKACA, ADH1B, ASF1B, CCNA2, FGL2, VCAN, LMO3, MSMB, CD36, NDN, THYN1, MYBL2, RPS4Y1, ACP3,
CD86, SPON1, MBOAT7, COL4A6, OIP5, DHRS11, KIF22, GAL, PRKDC, PTPRN2, NUP37, CCR5, CDCA3, SPARC, TIMM9, WFDC1, LTF, AURKA, SUB1, SORL1, POLE2, FPR3, SPC25, SCD, DLGAP5,
SEC63, TFF1, SLC6A8, IGSF6, NCAPH, ANXA6, SIVA1, TFDP1, GTSE1, SELL, PCDH9, OXA1L, EREG, TRIP13, RNASEH2A, GRB14, NQO2, NCAPG2, IKZF1, AKR7A3, CCR2, PAFAH1B3, SORBS1, SDC2, TAGLN,
SRC, LIG1, CALD1, ARRB2, CD52, BCLAF1, DUT, FUBP1, CDT1, SRP72, KIF23, SLC2A4RG, EAF2, NPY1R, LSM2, TMEM158, ATP5MC3, PARPBP, TOX3, HLA-DPA1, ABCA8, SLAMF7, SEPHS1, PLA2G2A, RARRES1,
HMGCR, PDLIM3, KIF15, CIT, ACAA2, MZT2A, LBR, FOXM1, DAPK1, CASP10, ME2, SPAG5, ABHD10, ASRGL1, MYCL, PRIM1, TTK, SRM, PIP4K2B, CIRBP, MEF2C, MRTFB, SEC23A, HADHA, PRMT1,
FCGR2B, OLFM1, XPO7, MYH11, PXMP2, NETO2, BORA, NEFH, VPS28, PTGER2, ECI2, HMBS, UQCRB, SLC35E2B, ILK, FXYD2, CDC42EP4, PARVB, CARHSP1, HSD17B8, SH3BGRL, SUCLA2, EPAS1, NPR3, AGTR1,
HMGB1, RAB11A, ARPP19, BUB1, KNTC1, EEF1A2, MRPS18B, ITGB3BP, RAB40B, RXRA, SKA1, CD1D, RAB25, KIF20B, COMMD9, EIF4EBP1, IVNS1ABP, ETFB, EPHB2, PRC1, DES, RPS6KA1, ACTG2, NUDT21, ALG5,
GEMIN2, CYC1, TROAP, NDNF, KIF11, UNG, MACROD1, ECT2, PRPSAP1, MRPL19, ALDH1A2, EIF4B, KIF1B, LMOD1, PBK, MCM10, SMTN, ENO1, OGDH, CDCA8, DHCR7, SLC19A1, ATP5PB, ARMCX2, HACL2,
PCK1, HPRT1, NEK2, XRCC6, H1-10, IMPA2, LANCL1, SKAP2, TCTN2, STX10, FN3KRP, PID1, LGALS2, PSMC3, NTS, IDE, DDX1, CENPA, LMNB2, ZFAND1, NELL1, AAAS, NIPSNAP2, POLD1

Decreased expression (249):
CXCL8, CASP3, RELB, CCL20, IFI27, ATF3, PEG10, HSPA1A, STC2, CXCL2, DUSP5, NIBAN1, BIK, S100A8, NUPR1, EGR1, KRT19, HMOX1, GADD45A, CDKN1A, INPP4B, ZFP36, IFI6, EMP1, CHI3L1,
CD9, DYNLL1, CXCL1, NOTCH2NLA, TNFAIP3, RND3, MX1, ASNS, AUTS2, TNFRSF10B, DSP, KRT14, COL6A1, ASS1, KRT23, KRT15, KRT5, S100A11, TENT5A, RGS16, HDAC9, BCL3, KRT18, CSRP2, LCN2,
ZIC1, SERPINB2, DNM1L, TUFT1, MAMLD1, IRF9, ABHD6, IL6, CYP4B1, MXRA7, NEDD9, TPST2, CHAC1, MAF, NPC1, C1S, SPRY2, VAV3, KCNJ2, UCHL1, XIC, TOX, ASAP2, STC1, BMP2,
PPP1R15A, RRAGD, DHRS2, RAB9A, JUNB, ODC1, STK38L, GRIA2, NEAT1, OLFML2A, GEM, TIPARP, GNAS, FNDC3B, CFB, ADGRG2, PTN, SYNE1, MOSPD1, SLC1A3, ROBO1, CLCN4, LGR5, SCGB2A2, BTF3P11,
PPM1H, BAMBI, SEMA5A, PLK2, MT1X, ABHD4, DKK1, DDIT3, SLC2A6, SWAP70, RNF103, FXYD3, ARMCX3, KDM6A, PITX3, LARP6, SQSTM1, CTSA, H2BC12, IRF7, NDRG1, TGFA, AGT, ISG15, SMAD3,
LYST, ANKRD11, VSNL1, VEGFA, CTSL, NAMPT, PLS3, ABAT, HSPA2, AMOTL2, SPRED2, GCH1, ITGAV, KDM3A, CRYAB, MMP7, DNM3, HBEGF, ENOPH1, IGF1R, DUSP10, STK26, NRCAM, ST6GALNAC2, AKAP9,
ARHGEF2, IFITM1, LEF1, TAP1, SGCE, TCTA, JAG1, IER5, CX3CR1, LGALS3, EFNA1, MIR22HG, GPRC5A, UBE2L6, MAN2A1, H2BC5, QPCT, HSPB8, UCP2, PXDC1, CENPU, TRIB1, CLU, SCG5, NEU1,
SCGB2A1, ISG20, MBNL2, ELF4, IL6R, NAV3, F2RL1, VGLL4, SIK1, S100P, SPON2, SLC12A2, DNAJB2, MT2A, NAT1, EGFL6, GABARAPL1, KLHL24, ETNK1, KLHL2, EMP2, APOLD1, LYN, GPNMB, AQP3,
MLLT11, MXRA5, CCN3, SNAP25, MAFF, AZU1, GAD1, TAC1, MYC, PLA1A, ESR1, BTG1, CSTA, WWC3, CEMIP, MID1, SLC24A3, KRT13, MT1M, EFNB2, MMP9, PMAIP1, SPRY4, CEBPB, RGS3,
SPIB, MAPKBP1, PDLIM4, ANKRD12, LRP4, KLF2, S100A9, PI3, TES, OSBPL9, LITAF, ADAMTS1, SMYD3, S100A10, UBA6, MAP1LC3B, TM4SF1, IDS, IGF2R, EDN1, INHBE, CD55, KRT16, FRYL
